Set: Ibutilide
Species: Homo sapiens
Database: Enrichr library Proteomics Drug Atlas 2023
Set type: proteins whose abundance changes after treatment with a compound
Resource: https://www.nature.com/articles/s41587-022-01539-0

Up-regulated or higher (145):
KMT2E, RAD54L, DAAM1, SERF2, CLGN, DIRAS1, SLC35F3, ALDOC, PLEKHA7, TPM1, SUGCT, FBXO46, PFN2, CDC42EP3, EID2, CEP44, PML, MAP2K1, BPTF, RSAD1, UCHL3, PRPS2, RPL37, BBS7, IFT43,
ZNF799, DENND4B, COMMD5, SNX21, ANXA2, PDP2, PIP5K1A, DOCK5, NIP7, PROSER3, COPRS, B3GALNT1, SUMO2, CTPS1, SH3BGRL2, TAF1D, CPEB2, YIPF6, SGTA, MED10, SEC22A, LSM3, BBS2, SNPH, GINS1,
FOXP1, ESPL1, TNS1, FAM219B, KLHL15, RGS12, CHAC2, CLK4, PRKCQ, B3GNT3, EPB41L4B, YAE1, GAB1, BUD23, SMTN, ZNF516, IFT52, SNX1, STARD3NL, DMWD, LMO7, ZNF483, SLC30A6, FRY, WDR5B,
CTSC, ZW10, FBXL15, MYORG, IL10RB, TFDP2, MFSD8, USP46, GRAMD1A, TMEM248, TSLIG1, F13A1, SIK2, TMPO, CEP85, ATL3, ARHGEF40, UBR4, ZKSCAN2, KBTBD11, RBL2, LRP5, INPP4A, AP1S1, ATXN7L3,
ATP6V0D1, CTNND2, DOT1L, KNTC1, SVBP, STX1A, ABCB10, TTC9C, CKS1B, ODF2L, NDUFAF6, TCF7, SELENBP1, ZNF611, BCL7C, SORBS1, TYW2, SNAPC3, ATE1, CCT6A, RGPD8, ZNF8, HACE1, RNF149, FTL,
FKBP1A, UBE3B, MEX3C, PBLD, WASHC3, CD81, PNPT1, ABHD15, CNOT8, ENPP1, PRKD2, MDM2, DMD, TMEM175, ZSCAN26, DAB2, RSF1, PIAS3, MYL6, RBM14

Down-regulated or lower (143):
AAMDC, ABCC9, ABCD4, ABHD2, ABL1, ABRAXAS1, ADGRA3, AHI1, ANKS6, ATP9B, AUNIP, BAG1, BBS9, BCORL1, BET1, BORA, BPGM, BRCA1, CA8, CALD1, CDC25B, CEP120, CEP63, CHSY1, CLIC3,
CNST, COA3, CPNE7, CWF19L2, CYP4F11, DCAF5, DCTN5, DCUN1D3, DDX1, DDX11, DDX39A, DDX46, DEPDC7, DNAL4, DPY30, DRC4, DTX2, DXO, EFCAB14, ELMO2, EPS8L1, FAU, FBXL20, FBXO21, FBXO34,
FLYWCH1, FOXO1, GSKIP, HDAC1, HDAC8, HECW1, HLA-B, HNRNPA1, ICAM5, IFRD1, INO80B, INO80D, IRAK1, ITGB2, JARID2, LIPA, LTA4H, LZTR1, MARCHF7, MARCKS, MCM9, MED17, MED19, METAP1D, MIS18BP1,
MRC2, MRFAP1, MTMR8, MXRA7, MYH7B, NDUFS7, NEK4, NES, NFIB, NFKBIL1, NPEPL1, NPHP4, NSUN3, NUDT18, OGG1, OGT, ORMDL1, OSBPL7, PABPC1, PAXX, PDE5A, PLAU, PLCD1, POP1, PRELID3B,
PYCR3, RAB8B, RCHY1, RGN, RGP1, RHBDD1, RNASEH2C, RNF13, ROBO3, RPS2, RPS29, SAMD8, SH2D5, SIAH2, SIVA1, SLC20A1, SLC25A44, SLC2A3, SMOX, SOCS2, SPEN, SQSTM1, TAF1A, TAPBP, TASOR,
THEM6, TMEM184B, TRIM2, TUBA1C, UBXN2B, UBXN8, USP40, UXS1, VARS2, VASN, VDAC1, VPS51, WHAMM, ZC3H14, ZFHX3, ZFYVE21, ZNF12, ZRSR2
